Organism: Homo sapiens
Source: Harmonizome dataset LINCS L1000 CMAP Chemical Perturbation Consensus Signatures
Set type: small molecule perturbation
Association: gene-small molecule associations by differential expression of gene following small molecule perturbation
Measurement: gene expression by L1000 assay

Increased expression (273):
ZNF549 MIA2 EIF2D IL18R1 TAS2R16 SMIM7 RAD17 DHX15 USP48 FBXO28 H2AZ1 SKIC3 SMC5 TAS2R9 CDYL ANGEL2 H2BC12 MTNR1A TAS2R4 MYH8 DNAJC28 PPBP FUBP3 RAB33B LIPC
PTP4A2 VCAM1 SLC17A1 AMACR ARB2A PPP4R2 TES TXK LDHAL6B SLC34A1 TRPC4 CXCL6 ELF2 MINDY3 CDC14A USP32 ST8SIA3 PPIP5K2 CXCL1 TRPC3 RABIF F13B SLCO1B1 ADH6 FST
ZNF41 ZNF695 FCGR3B PAIP1 CLK4 CMKLR2 RBMY2FP ATP11B WRNIP1 KLHL20 TEK KCMF1 RIC8B KLRF1 HMGXB4 PPM1B RASSF8 OR2J3 ADAM2 MBNL3 TTC13 SOCS5 MMRN1 FBXO3 SOS2
GALC PPWD1 PSG9 NOL11 GYPA LARS1 THSD4 WDR7 PSIP1 OTOR ICE1 GPATCH2L CHRNA1 SYN3 ADGRL2 GABRR2 MAP4K5 SCN11A DCC COX16 PLK2 UBE2J1 FBXL4 CD160 ZBTB38
CLDN16 PHF24 CDK17 NECTIN3 GNLY ZNF148 STK3 ADAMTS1 SAGE1 CYP7A1 C9orf78 BMP8B ABCB11 CAPRIN2 MICU2 CHD1 FAM8A1 PSORS1C1 SEPTIN2 FETUB GNRH1 TNFRSF17 GFI1B S100PBP CCDC88C
IMPG1 PTPRD RCBTB2 PLXNC1 ZFX URB2 CSF2RB GZMH OR2J2 C1orf174 TRIM37 ST6GALNAC5 HBBP1 PRKCQ TSBP1 SLC2A2 NID1 RAPGEF5 TSPAN2 NACA4P SCARF1 OLFML2A MEX3C NUP42 TULP2
MYH3 DUT TAF11 BRAP HCFC2 PRDM1 DRD4 RPS6KC1 NKG7 MOS GLT8D1 CCL16 DPP4 OR6A2 GATA6 STK38L ADGRL4 APC CYP4A11 EXTL1 THPO YARS2 HAUS3 DTWD1 TMEM158
ACSS3 USP25 DEGS1 STAG2 NARS1 CD8A NPVF LRIT1 LECT2 PACC1 ITGA4 TNNT2 AJAP1 SLTM AOAH GUCY1B1 SATB2 BBX BLTP3B MARK1 CDADC1 NCKAP1 SLITRK3 KDR IFNA8
OTUD4 GP6 ONECUT2 FUT8 CXCR2 ICAM4 C5orf22 CBLL1 CDKL1 RRP15 IFNA5 CDC27 LY6G6C PHF20 YOD1 CCNA1 DIAPH3 PCDHA6 FBXO4 FBXO5 SMYD3 CSTF2T HEPH PCNX4 EPHA3
CHMP3 CYP3A4 DNAJB14 IL15 MINDY2 EML1 RIPK1 MAN2A2 RABL3 MYBPC2 PPP2R5E KCNJ12 CEP162 GLRA3 SETD3 CD300A EIF1 TMEM183A PF4V1 CUL2 ART4 GPATCH2 CYP3A43 CYP3A7 SGMS1
SAR1A KCTD12 USP32P2 UGT2B4 CPN2 WRN INTS13 PAX4 SLC8A1 STS OTC SNCA LPAL2 SLC25A13 SV2C SAMHD1 SPTA1 UGT2A3 EPHX3 ZNF184 ARPP21 CDC42BPA PLK4

Decreased expression (224):
FKBP4, AP1B1, OMG, CIB1, NINJ1, TRAK1, PRR13, SCMH1, RETSAT, VAPB, GFUS, NIT1, RND2, PLP2, BARX2, IQSEC2, HRK, CHCHD2, RNF121, TMBIM1, PLK3, ACOT11, PAFAH1B3, ORMDL2, AP1G2,
HIPK2, HSPB1, ETHE1, TRPC4AP, GSTM1, NOS1AP, MAPT, EXOSC7, FBXO41, GMIP, EFNA3, SNF8, SLC16A6, KIF25, SLC7A10, CCT6A, RASL10A, PPP1CA, ATP6V1H, ADCY2, GGA2, UTY, BLTP2, NSFL1C, CFD,
IFNB1, NUDC, GRIA1, CABIN1, POLDIP2, KIAA0319, NHERF1, STX4, LIG1, AAAS, GSTP1, PSCA, GORASP1, ASMTL-AS1, PNPLA2, PLD2, CPT1A, MDFI, B4GAT1, LPCAT3, VPS13D, GPS1, MAPRE2, SGK2, NKX2-5,
IRF5, SIGLEC8, ATP6V0B, NUDT18, COPZ2, SIRPA, ARF5, TFF2, LIMK1, PSMD8, MT1HL1, NQO1, DCTPP1, CAMK2G, DRC4, ASPH, SEMA4G, SDK2, CCS, PQBP1, HMGA1, CDKN1A, B4GALNT1, DDX56, PEX16,
PER1, GSTM2, SS18L2, COL11A2, DGKG, SLC22A5, HAUS4, CWC25, RGCC, DOC2A, TNK2, CEP250, PEX2, SLC67A1-AS, RHPN1-AS1, RASGRF1, TNFSF14, HNF1B, KMT2A, CDK20, RUSF1, ATP6V1F, ELOVL1, TCOF1, MT1F,
GGT5, MNMIP1, DDT, NXF2, AHSA1, ARHGAP44, MYOC, LRP5, ALDH18A1, MIR9-1HG, HSBP1, JMJD7, CHIT1, TCIRG1, KCNE2, WBP1L, FILIP1L, ADCY8, PMVK, KIF5C, CDK4, CIAO2B, ERCC1, CD5, ABCC1,
NDUFC1, GNAI2, DNAJA4, DTX2, ITPR1, PSMB4, NCKAP1L, ATP5MC2, TIMP4, SV2A, LPAR2, STK16, L3MBTL1, NIPAL2, CCNO, MTCH2, PLXNB1, ULBP2, CPEB1, MIR124-1HG, ZNF816, CHAF1B, BICDL1, INPP5J, CBX8,
PAQR4, CD83, BFAR, PSMC4, EIF2B5, ILK, HDAC11, MED12, ZNF821, GCNT3, AMFR, CDK16, PEX11A, DHX38, FANCA, ATP12A, CCK, GALT, HNRNPF, INF2, CDS2, ECH1, DEAF1, MIS18A, BEX1,
GET1, PHB1, SNTA1, CCT3, CSPG5, FLNB, ASIC4, NFU1, MT1E, DGKA, DEF8, GABRB1, RHOG, ALPG, PSMB5, EXOSC4, TOP3B, PCBD1, H2AC14, ITGA5, NDUFV2, CLUHP3, TREML2, IQCK

Gene set: BRD-K95350313
